Gene set: LJP007 MCF7 24H-dinaciclib-0.04
Species: Homo sapiens
Database: Enrichr library LINCS L1000 Chem Pert
Set type: genes differentially expressed after treatment with a drug or compound
Resource: https://clue.io/

Up-regulated or higher (149):
TBC1D9B, MPP1, VCL, AK4, CXADR, EIF1AY, MGLL, XAF1, TMEM45A, CPM, RPS6KA1, CYBRD1, XPNPEP1, STC1, CFD, COLEC12, CHRDL1, CD36, KDM5D, FOS, SEMA3A, SORD, COL11A1, OXCT1, FOSB,
ALDH1A3, CLTB, ME1, LYN, SCD5, SPARC, CD81, FOLR1, IGFBP7, IFITM1, DCXR, AHCYL1, DBN1, DSE, AQP9, CXCL8, FAM149A, PFKM, CCN1, HMG20B, HSD17B4, DDX3Y, COTL1, POLR2E, POLR2L,
UNC13B, MSN, FAM50A, PRKACB, CTSB, LAMP3, IFITM2, CKB, TFPI2, ATP6AP1, ATF3, IDO1, CAVIN1, ESR2, EIF5A, GAA, RUBCNL, SERPING1, ALDH5A1, COL5A2, PROM1, TAF10, MAOA, TTC3, METRN,
GDE1, COPZ1, MT1M, ANXA11, TM7SF2, FOLH1, CD47, LAPTM4B, CAV2, GPM6A, PRKAR2B, MDFIC, SLC6A8, GALNT12, DCTD, PSPH, BSCL2, DUSP1, NLRP2, TPM2, TSPAN4, RABAC1, SERPINB1, CYB5A, C1QTNF3,
VAMP7, CTSC, ZBTB18, EPAS1, IFITM3, ENO1, GPX1, HLA-DQA1, CAV1, DHRS3, ZMAT3, PARP4, H1-2, HCAR3, GABARAPL1, DNPH1, CALCRL, RSAD2, ATP5F1D, ANXA1, TGFA, ZMYM2, MEIS2, GSTP1, SNX10,
AMFR, ITGB5, PYCR1, CCN2, PLS3, LGMN, ATP2C1, PON2, CD302, RAMP1, SEL1L3, NR4A1, CXCR4, STOM, ANOS1, ALDOA, NUP210, PHLDA2, PTPRG, LRBA, BAG1, RPS4Y1, EGR1, CDK2AP1

Down-regulated or lower (186):
SEC24B SERPINB5 PDCD10 BTG1 GSPT2 TIMM9 BAG3 HNRNPA1 PCNA CALML3 SPINK1 NCOA3 DNAJB1 EIF5 SOX4 CCNF SPDEF KIN EPHA3 S100P PELO NGDN TRIM29 CA12 BAMBI
IDI1 JMJD6 MSANTD2 TACSTD2 HSPA2 ZIC1 UCK2 TXLNA CCDC59 POP4 DICER1 GEMIN2 RPP38 TDP1 GATA3 SIX1 CDK7 TBX3 BAG5 ZDHHC6 POLG2 MREG NOL11 GCH1 MATN2
CGRRF1 BLCAP COL16A1 NXF1 NRIP1 TPBG DCPH1 TFB2M ISG20L2 METTL18 MIS12 IGF1R VCPKMT MAVS CEBPB HSPA1A PLPP3 PALB2 RBM39 CCNA2 SLC38A1 NUP62 KLF5 NEAT1 IGFBP5
ARMCX1 HSPA6 MAPKAPK5 RYBP AHNAK TBL1XR1 FOXJ3 TPSB2 ABCF3 EEIG1 LIPT1 PATZ1 USP1 IGFBP4 POLE2 NET1 CDC20 ZCCHC8 IER5 CANT1 RPL36AL CENPA CHORDC1 KEAP1 HSPA8
IGL PNN DBF4 TASOR2 FBXO5 USP7 PLK1 KRT14 NSG1 ARID4B TOB2 EMP2 YWHAE RNMT PIGC B3GNT1 RBM34 GLS ASF1A LAMTOR3 KHDC4 NOP56 RIOX1 TLE1 ZFP36L1
NXT1 CDC42EP3 CDK1 KDM2A EED IMP3 ZHX2 MB CCNG2 SNX5 SRSF5 CREBBP PRP4K PARP2 MYBL1 MGAT2 TAF5 KRT15 TSKU CHERP CD24 JCHAIN ECT2 MFAP4 SLC38A2
PHF20 KRT19 C2CD5 TBP RIN2 RFC4 PDZRN3 EAPP VEGFA CSNK1D C6orf62 UBE2C ESR1 SLC24A3 SFN DLK1 PEG10 AKR1C3 DKK1 TSPYL5 RRS1 ATP1B1 AURKA MED21 CDCA4
ARHGEF3 ZFP36L2 ADNP MRFAP1L1 VGLL4 WEE1 XBP1 KLK5 PLAGL2 PTRH2 MED17
